Organism: Homo sapiens
Source: Enrichr library Gene Perturbations from GEO
Set type: genes differentially expressed after knockdown, knockout, mutation or overexpression of the named gene
Resource: http://www.ncbi.nlm.nih.gov/geo/

Up-regulated or higher (319):
ABHD3, ACADM, ACTG1, ACTL6A, AFG3L2, AGPAT5, AKR7A2, ALDOA, AMD1, AMZ2, ANKRD46, AP1S2, AP3S1, APRT, ARL6IP1, ARL8B, ARRDC4, ATP13A3, ATP1B3, ATP5PD, ATP6AP2, ATP6V0B, ATP6V0C, ATRAID, BEX1,
BEX2, BNIP3, BOLA3, BRK1, BTG1, CA2, CBFB, CD164, CD99, CDC7, CDIPT, CDT1, CENPN, CEP15, CEP20, CETN3, CFAP20, CHAC2, CHCHD4, CIAO2B, CMC1, CMC2, CNBP, COMMD8, COPS3,
COX4I1, COX5A, CPSF3, CRBN, CREG1, CRNDE, CSRP2, CUTA, CYBA, CYP4X1, DCTPP1, DEGS1, DEK, DERA, DHFR, DNAJA2, DNAJA3, DNAJB11, DPM1, DYNLL1, DYNLT1, EBPL, EEF1A1P9, EIF1AX, EIF1B,
EIF2A, EIF2S3, EIF4A2, ELOB, EMC8, ENOPH1, EPCAM, ESD, ETFA, FAM216A, FAM8A1, FANCL, FGD5-AS1, GABARAPL2, GADD45A, GCSHP5, GET1, GGH, GINS1, GINS2, GK, GK3, GLO1, GMNN, GNL3,
GOT2, GPR27, GYG1, H2AZ1, H3P6, HACD2, HAUS1, HERPUD1, HEXB, HIGD1A, HMGN2, HOXA5, HOXA9, HPRT1, HS6ST2, HSBP1, HSP90AB1, HSP90B1, HSPA1B, IARS2, IDI1, IER3IP1, IER5, INSIG1, IRX3,
ISOC1, ITM2B, JAGN1, KARS1, LAPTM4A, LAPTM4B, LBR, LDHA, LOC729680, LRP11, LSM3, LTAP1, LYRM1, MAD2L1, MAGT1, MANF, MAP1LC3B, MAP7D2, MCM2, MCM3, MCM7, MGST1, MICOS10, MORF4, MPHOSPH6,
MRPL3, MSMO1, MT-CO1, MT-CO2, MT-ND3, MT-ND4, MTERF3, NAA50, NACA4P, NAE1, NAP1L3, NARS1, NDUFAB1, NDUFB10, NDUFB5, NETO2, NIP7, NOMO2, NPM1, NPTN, NSMCE1, NUDT19, NUDT21, NUP37, NUTF2,
OAT, OAZ1, OLMALINC, ORC6, OSTC, PCDH19, PCMT1, PCNA, PCOLCE2, PDCD10, PDIA6, PFN2, PGK1, PGRMC1, PIGP, PLOD2, PM20D2, PMAIP1, POLR3K, POP5, POP7, PPIB, PPIL1, PRDX4, PRPS2,
PRXL2A, PSAT1, PSENEN, PSMB1, PSMD10, PSMG1, PTS, RAB9A, RABAC1, RABGGTB, RAN, RBBP7, RBL2, RCN2, RFC4, RFLNB, RMI2, RNF13, RNF138, RNPS1, ROBO1, RPL13, RPL24, RPL32, RPL5,
RPN1, RPN2, RPS14P3, RPS15A, RPS2, RPS27L, RPS7, RPSA, RSL24D1, RTN4, SACM1L, SARAF, SAT1, SCML1, SCOC, SEC11A, SEC13, SELENOF, SELENOP, SELENOS, SEM1, SEPHS2, SF3B5, SHCBP1, SHLD2,
SLBP, SLC25A5, SLC35A1, SLC35G2, SLIT2, SMN2, SMS, SNHG1, SNHG6, SNRNP25, SNRPD1, SNRPG, SOD1, SPCS1, SPCS2P4, SPINT2, SRPK1, SRPRB, SRSF11, SRSF2, SSR1, STUB1, SUB1, SULT1A1, SYPL1,
TBCA, TERF2IP, TFRC, TIMM21, TIMMDC1, TIPIN, TM2D3, TMED2, TMED7, TMEM106C, TMEM123, TMEM14A, TMEM14B, TMEM14C, TMEM256, TMEM258, TMEM97, TOMM20, TOMM6, TRA2B, TRAM1, TRIAP1, TRMT5, TSPAN3, TSPAN6,
TUBA1A, TUFM, TXNDC12, TXNDC5, TYMS, UBA2, UFL1, UNG, UQCRC2, USP10, VDAC3, VKORC1, VPS35, WLS, XK, XPOT, YWHAQ, ZNF711, ZRANB2

Down-regulated or lower (281):
ACTB, ACTR10, ACTR3, AGPS, AHSA1, ANLN, ANXA2, APEX1, APOBEC3B, ARPC2, ATIC, ATP5F1B, ATP5MC3, ATP5MJ, ATP5MK, AURKA, BASP1, BEX3, BUB1B, BZW1, BZW2, C12orf57, C14orf119, C2orf69, CALCB,
CCNB1, CCT3, CCT6A, CCT7, CCZ1, CDC123, CDKN2C, CDKN3, CFL2, CHCHD2, CNOT6, COPS9, COX16, COX7C, COXFA4, CS, CXCR4, CYCS, CYP51A1, DANCR, DBF4, DBI, DCAF6, DDX18, DDX39A,
DLGAP5, DYNC1I2, ECH1, EEF1A2, EEF1B2, EEF1D, EEF1G, EEF2, EIF2B2, EIF2S1, EIF3G, EIF3I, EIF3L, EIF4A1, EIF4A3, EIF4E2, EIF4H, EIF5, ERH, FASTKD1, FKBP3, FMR1, FOXG1, FTL, GABARAP,
GARS1, GGCT, GMFB, GNG5, GPI, GPX4, GSPT2, GSTO1, GTF2IP1, GTF3C6, H2AZ2, HARS1, HAT1, HDAC1, HDAC2, HIF1A, HJURP, HLA-A, HNRNPA2B1, HNRNPA3, HOXA10, HSP90AA1, HSPB1, HSPD1, HSPE1,
ID2, ID3, IER3, IMP4, ISCU, ITGAV, KCTD12, KIF20A, KIF2C, KIF4A, KLHL15, KPNA2, KRT18, KTN1, LAP3, LIN28B, LOC100505937, LOC100507625, LSM5, LYSET, MAGED1, MAIP1, MALAT1, MAPK1IP1L, MATR3,
MDH2, METTL5, MIR1244-3, MLLT11, MMADHC, MOB4, MRPL32, MRPL36, MRPL51, MRPS17, MRPS24, MT1H, MT1HL1, MT1X, MT2A, MTHFD1, MTX2, MYBL2, MZT2A, MZT2B, NACA, NCKAP1, NDC80, NDUFA12, NDUFA3,
NDUFB1, NDUFB3, NEDD8, NEFL, NFKBIA, NIFK, NIPSNAP2, NME1, NONO, NOP58, NORAD, NUCLEOLIN, ODC1, OLA1, OXA1L, PARP2, PFDN5, PHB1, PHB2, PIN4, PKM, PLS3, PNMA1, POLD2, POLR2E,
PPIA, PRC1, PRMT5, PRPF40A, PRR11, PSMA6, PSMB5, PSMB6, PSMC1, PSMC4, PSMC5, PSMC6, PSMD1, PSMD14, PSMD8, PSME2, PTMA, PTMAP5, RAC1, RACK1, RANBP2, RFC2, RGPD8, RND3, RPE,
RPL11, RPL12, RPL17, RPL27, RPL29, RPL34, RPL36, RPL36A, RPL36AL, RPL37A, RPL4, RPL6, RPL7A, RPL8, RPL9, RPLP0, RPLP0P6, RPS13, RPS15, RPS29, RPS4X, RPS5, RTRAF, S100A10, SACK1D,
SCRN1, SEC23A, SEC61G, SEPTIN2, SERBP1, SF3B1, SGO2, SKA2, SLC20A1, SLIRP, SMNDC1, SNHG16, SOX11, SPAG5, SPC25, SRP54, SRRT, SSB, STARD3NL, SUMO1, SUMO2, SUMO3, SUPT16H, TAC1, TAX1BP1,
TCEAL4, TIMP1, TMSB4X, TOMM7, TOP2A, TPRKB, TPT1, TPX2, TRIP12, TSN, TSPAN13, TUBA1B, TUBA1C, TUBB, TUBB3, TUBB4B, TUSC1, UBE2C, UBE2E3, UBE2S, VIM, WDR12, WDR75, WDR82, XRCC5,
YBX1, YWHAG, ZC3H14, ZC3H15, ZCCHC12, ZFP62

Gene set: NOD2 VR human GSE22611 sample 2096
Study: GSE22611
